BRD-K24132293_-666_A375_6.0_h_10.0_um
Homo sapiens, Harmonizome dataset LINCS L1000 CMAP Signatures of Differentially Expressed Genes for Small Molecules

Set type: small molecule perturbation
Association: gene-small molecule associations by differential expression of gene following small molecule perturbation
Measurement: gene expression by L1000 assay

Increased expression (57):
- RUBCNL (rubicon like autophagy enhancer)
- EIF2S3 (eukaryotic translation initiation factor 2 subunit gamma)
- C4BPA (complement component 4 binding protein alpha)
- SEMA3C (semaphorin 3C)
- H1-2 (H1.2 linker histone, cluster member)
- GADD45B (growth arrest and DNA damage inducible beta)
- FOSB (FosB proto-oncogene, AP-1 transcription factor subunit)
- EGR1 (early growth response 1)
- UGDH (UDP-glucose 6-dehydrogenase)
- ITGB4 (integrin subunit beta 4)
- VTCN1 (V-set domain containing T cell activation inhibitor 1)
- NR4A1 (nuclear receptor subfamily 4 group A member 1)
- NT5E (5'-nucleotidase ecto)
- DUSP2 (dual specificity phosphatase 2)
- IFITM1 (interferon induced transmembrane protein 1)
- DUSP1 (dual specificity phosphatase 1)
- SH3BGRL (SH3 domain binding glutamate rich protein like)
- ZFP36 (ZFP36 zinc finger CCCH-type)
- H2BC8 (H2B clustered histone 8)
- IER5 (immediate early response 5)
- CSRP1 (cysteine and glycine rich protein 1)
- EIF5A (eukaryotic translation initiation factor 5A)
- ID2 (inhibitor of DNA binding 2)
- TMEM255A (transmembrane protein 255A)
- IFI6 (interferon alpha inducible protein 6)
- FOS (Fos proto-oncogene, AP-1 transcription factor subunit)
- JUN (Jun proto-oncogene, AP-1 transcription factor subunit)
- JUNB (JunB proto-oncogene, AP-1 transcription factor subunit)
- H2BC12L (H2B clustered histone 12 like)
- FTH1 (ferritin heavy chain 1)
- MYO6 (myosin VI)
- SLC26A3 (solute carrier family 26 member 3)
- ALCAM (activated leukocyte cell adhesion molecule)
- RGS2 (regulator of G protein signaling 2)
- CTSZ (cathepsin Z)
- IGHD (immunoglobulin heavy constant delta)
- IGLJ3 (immunoglobulin lambda joining 3)
- H2AC8 (H2A clustered histone 8)
- HLA-DQA1 (major histocompatibility complex, class II, DQ alpha 1)
- UCP2 (uncoupling protein 2)
- GALNT10 (polypeptide N-acetylgalactosaminyltransferase 10)
- 1060P11.3
- ALDH5A1 (aldehyde dehydrogenase 5 family member A1)
- DEPTOR (DEP domain containing MTOR interacting protein)
- IGHM (immunoglobulin heavy constant mu)
- DNAJB1 (DnaJ heat shock protein family (Hsp40) member B1)
- TFPI (tissue factor pathway inhibitor)
- SQOR (sulfide quinone oxidoreductase)
- ADM (adrenomedullin)
- HERPUD1 (homocysteine inducible ER protein with ubiquitin like domain 1)
- CCN1 (cellular communication network factor 1)
- H2BC12 (H2B clustered histone 12)
- IFITM2 (interferon induced transmembrane protein 2)
- SRSF7 (serine and arginine rich splicing factor 7)
- DUSP5 (dual specificity phosphatase 5)
- XIST (X inactive specific transcript)
- IGKV4-1 (immunoglobulin kappa variable 4-1)

Decreased expression (40):
ADAMTS5, ADRB2, ASCL1, AUTS2, C1orf116, CAST, CD24, CD36, CRISP3, CSTA, CTSC, CXCL1, DACH1, DCLK1, EPB41L3, FABP5, FOSL1, GASK1B, HSPB8, IL1RN, JAG1, LPAR6, MARCKS, NFIB, PCNA,
PTPRN2, RET, RIN2, S100P, SCNN1A, SERPINB2, SFRP1, SLPI, SNRPB, SOBP, SYT1, TCN1, TFF1, TMEM47, TOX3
